Set: RTCA
Species: Homo sapiens
Database: Harmonizome dataset CM4AI KOLF21J CRISPRi Gene Perturbation Atlas
Description: RNA 3'-terminal phosphate cyclase. This gene encodes a member of the RNA 3'-phosphate cyclase family. The encoded protein plays a role in RNA metabolism by catalyzing the ATP-dependent conversion of the 3'-phosphate of RNA substrates to a 2',3'-cyclic phosphodiester. Alternatively spliced transcript variants encoding multiple isoforms have been observed for this gene. [provided by RefSeq, Feb 2012] (NCBI Entrez Gene Database, 8634)
Set type: gene perturbation
Association: gene-gene perturbation associations by differential expression of gene A following perturbation of gene B
Measurement: gene expression by RNA-seq

Increased expression (249):
NKX6-2, ADAMTS9, TECTB, H2AC1, DDX4, VWA3B, HES3, PSCA, PTGS1, CRACDL, LRRC55, HBA1, KLK4, POTEJ, TEX12, RPL37, GPR12, GP1BB, KIF19, ST6GALNAC2, SP140L, NMUR2, S100Z, LOX, MYADML2,
ALDH3B1, DOK7, OOSP1, TMEM179, SAA4, CLEC5A, GNRH2, B3GNT6, B3GNT8, MRC1, BRICD5, BHMT2, CCR9, CPLX4, PITX1, NFE2, AMIGO3, HNF1B, DLK2, PCDHGA11, LPA, ACRBP, ASGR2, TLDC2, KIAA1755,
TDO2, HIC1, RTP1, DSPP, ABCB11, TMC8, C15orf62, SLC12A3, PCDHB10, SLC6A2, CARD18, WDR87, SERPINA11, IGFL4, IL22RA1, PLIN1, EPPIN, RASL10A, CLIP4, ZACN, TUBA3D, GPR37L1, AMBP, DSG1, PVRIG,
NCBP2L, NTRK2, LRP1B, CD79A, RRAD, RFPL3, NDUFA6, THRSP, TRPV6, TRPV5, APOBEC1, GADL1, NKG7, AWAT1, MFAP5, RPE65, SLC25A41, PTP4A1, PAX8, PAX6, TMEM236, CEP295NL, XCL2, ZIC4, PTGER4,
PAGE4, SFRP4, FBXO47, SST, RTL9, PTPN20, CTXN2, ANKRD55, H2BC3, KLK15, CCN5, KCNN4, STING1, DRD5, STYXL2, H3-5, LMOD2, BCO1, EPOP, ISLR, FCRLB, AGAP2, VAV1, REG1A, CIMAP1B,
CASQ2, LRRN4, STRC, TEKTL1, BTG4, SLC36A2, SERPINB5, FOXF2, PHGR1, TEX55, IP6K3, H3C3, CTXND1, PGR, ZNF593OS, BCL2L15, SH2D1A, SLC36A3, SERPINC1, SLITRK1, AMER3, ALOX15B, CYP4F8, KMO, OR13A1,
CALML6, TNFSF8, SPATA32, FITM1, VTCN1, GPRC5D, PPP1R36, PADI1, AMDHD1, UGT2B4, LYZL2, GALNT15, CETP, CYP2C19, RPL26, TMPRSS4, ZNF366, C11orf91, FRG2C, KAZALD1, ROPN1L, INHA, C3AR1, NPFFR1, C16orf78,
OTC, EFCAB9, DDC, PCDHGB2, ERICH4, RSPH4A, FMO2, CST7, COL15A1, ZBTB47, RPLP1, STK38, TLCD3B, RPL39, KRABD5, CFL1, RAN, GID4, SREK1, TWIST2, LRRC14, P3H1, GZMM, GGA3, PPP1R14C,
NIT2, EDA2R, POLR3H, PAIP2B, ERI3, DCTPP1, CHAC1, RPS27L, ADAMTSL2, FCN3, VSX2, NACA, POMGNT2, SCFD2, SPINT4, MEIS1, RAB40C, KCTD21, SNRPF, GPT2, H4C3, TOMM5, RPS19, THUMPD2, ERVH48-1,
VIM, ZNHIT3, ZNHIT2, SYNGR3, PPM1A, RPS27, PHF20, TRUB2, BRWD3, DDX24, GNE, ANKRD39, ZFAND1, AARSD1, FANCB, DPM3, RPLP2, ATPAF2, UQCR10, RPS28, DAXX, RRP9, TNK1, SNRPC

Decreased expression (108):
CYP2B6, LCN10, SMTNL2, BTK, CIMAP3, TSSK6, ADAM21, TTC36, EFHB, KCNJ10, IZUMO1, MT1M, SLC7A7, SRMS, CHRNG, SLC35E3, GMNC, OC90, TNS4, HCST, ADGB, TSHR, SYCE3, NXPH4, SLC26A3,
MAP1LC3C, TFPI, LRRC32, SPATA7, ODAD1, TEX19, ILDR2, IFT70A, KIF1C-AS1, SEL1L2, NYX, RAB36, CIPC, KRT86, RBM44, KCNK2, PROZ, DYDC1, ANKRD61, KLF9, KLF1, DNAAF19, RUNX1T1, NLRP10, TMEM253,
GOT2, SLC35G1, SNAPC4, MAPK1IP1L, RASSF5, RGPD1, CSTF2, C5AR1, ZBTB12, LRIG3, LATS2, C13orf42, FOCAD, DNAJA1, FYCO1, RTL8B, FBL, PNMA1, ADGRB1, KDM4A, ZNF346, BLOC1S6, XPO4, CLDN18, RASSF9,
PYGM, RCOR3, ATG4A, MANSC4, SCAMP4, LCA5L, TCF24, DDX31, PITPNM1, UGT8, GTF3C1, GRID2, MTHFD1L, CA2, LTV1, GALNT8, PLAGL2, GOLGA5, PUS3, RBP5, CSTF1, MVB12B, CHST10, NR4A1, FRMD4A,
ZNF776, TMEM102, PROSER2, LMLN, H2BC12, HAUS1, FHAD1, HGSNAT
